Smarca4 KO mouse GSE41608 sample 2383
Mus musculus, Enrichr library Gene Perturbations from GEO

Study: GSE41608
Set type: genes differentially expressed after knockdown, knockout, mutation or overexpression of the named gene
Resource: http://www.ncbi.nlm.nih.gov/geo/

Up-regulated or higher (357):
Ftl1, Krtdap, Capza1, 1200015M12Rik, Cox6b1, Rbp3, Fxyd6, Vasn, Igfbp3, Rpl9, Lcp1, Rpl35, Cbx6, Dct, Ywhab, Eci2, Il11ra3, Sprr1a, Picalm, Eno1b, Prpsap1, Slpi, Cstb, Tomm34, Laptm5,
Nlgn2, Cst3, Krt6a, Gjb2, Gdf10, BC094435, Pdpn, Ccl6, Tgfbi, Fkbp10, Col4a2, Eif2s3y, GM19586, Dusp1, Ctsl, Mcts1, Thbs1, Rps20, Ptgds, Crym, Map7d1, Gon4l, Cd53, Sfn, Arl6ip5,
S100a8, Psmc2, Rpl13a, Cdk16, Glo1, Procr, Ctsb, Angptl4, Paqr4, Cul1, Rps27rt, Clic1, Serping1, Ndufa2, Meg3, Tnxb, Tnc, Atf5, Gm7536, Tubb6, Ddx39b, Sncg, Cox6c, Capn2, Aqp1,
Atp6ap1, Rpl26, Jund, Gnl2, Thbs4, Vps28, Hcfc1r1, Rpl4, Krt14, Gpi1, B2m, Igfbp4, Saa3, Ctsd, Sbf2, Tnnc1, Actc1, LOC100503055, Eef2, Nfkbia, Eef1a1, Pgd, Col6a2, Tnnt1, Raly,
Tnnc2, Col6a1, Arfgef1, Dmkn, Mmp2, Usp7, Rpl38, Ttr, Rassf1, Fpr2, Sgk1, Atxn7l3, Vdac1, Ddit4, Bgn, Ftl2-ps, Gm5526, Ice1, Blcap, Eno1, Tmem184b, Rbp1, Cnn2, Tpm1, Ifitm3,
Rsad2, Isg15, Ifitm1, Fxyd5, Parm1, Prpf19, Sec22b, Gpc1, Rpl7a, Pdxp, Tnnt3, Msantd4, Tpm2, Hmgb3, Prg4, Uba52, Tmcc2, Slfn4, Lrp1, Dgat1, Srp19, Stk38, Rps12, Map2k1, Dync1h1,
Zranb2, Pltp, Rexo1, Pfn2, Postn, Trp53bp1, Jmjd6, Myl1, Tmbim6, Higd1a, Trp53inp2, Vim, Cct7, Emg1, Ndufb7, Des, Ctss, Rpl27a, Dlk1, Eno3, Cnbp, Aplnr, Myl6, Gm10335, Dnmt1,
Krt18, Fth1, Gapdh, Myh8, Polr2l, Ptgis, Ppia, Rpl41, Ets2, Supt6, Hars1, Ldha, Eif3d, Dctn2, Gdpd5, Il1b, Plin2, S100a9, Igfbp5, Mrpl12, Nxf1, Serpina3n, Clec4d, Gm16374, Gpc4,
Tuba4a, Ndufv1, Tubb2a, Ier3, Ncdn, Bnip3, Hdc, 3930401B19Rik, Ahcy, Lgals1, Ifit3, E430024C06RIK, Ccdc136, Ltbp3, Atp2a1, Metrn, Vdac2, Rps23, Tmsb10, Pmel, Copg1, Litaf, P4hb, Senp3, Ddhd2,
Rnf126, Tpm4, Polr3gl, Rpl23, Rab13, Rpl23a, Rab11b, Eno2, Mt1, Rps17, Shisa2, Pros1, Vcp, Ifitm2, Uqcrh, Ap2s1, Sec61g, Mmp3, Apod, Acta1, S100a6, Slc25a3, Spp1, Brk1, Tpt1,
Psmd2, Tyrobp, Xpo7, Lgals3, Phf5a, Itgb1bp2, Rps8, Cyb5r1, Dip2b, Sparc, Otx2, Hspa8, Fos, Rpl34, Smim3, 1200016E24RIK, Ctdsp2, Ecm1, Snhg8, Ppp1r14b, Ctbp1, Gsto1, Krt16, Ndufs7, Dusp16,
Psap, Hk2, Nelfcd, Timp1, Tgm2, Lamtor1, Tmsb4x, Lgals7, Fabp3, Clu, Il1rl1, Rps27a, Myh3, Gm6402, Clstn1, Gm10268, Rps29, Acadl, Aldoa, S100a4, Hspa5, Pcbp1, Gm9790, Psmd14, Aco2,
Pdk4, Emp3, Anapc5, Gsta4, Rpl27, Scamp2, Acod1, Jup, Mylpf, Krt6b, Sec13, Mgp, Rps3a1, Slc6a9, Slc16a3, Rbm3, Tnip1, Fcgr1, Sgta, Furin, Ccl3, Lrrc8a, Tax1bp3, Tnfaip2, Rps28,
Errfi1, Cxcl14, Cxcl2, Dnajc7, Rpl6, Rpl19, Ndufa5, Tubb2b, Pigt, H19, Ccl9, Srgn, Mt2, Hp, Grina, Csrp3, Stfa3, Tubb3, Gpnmb, Grn, Cd14, Serpine2, Pi16, Hnrnpul2, Arl6ip4,
Ryr1, Lilrb4a, Rps21, Prdx6, Ly6a, Preb, Rpl13

Down-regulated or lower (243):
Marcksl1, Btg1, Fabp5, Gm6788, Tent5c, S100a11, Ndufc1, Spats2, Rpl22l1, Trim17, Vapa, Park7, Zc3h11a, Pkp4, Tle5, Fstl1, Tfdp1, Fgf15, Nap1l1, H2ac23, Mdk, Krt7, Calml3, Hmgb2, Larp4b,
Kera, Nrcam, Cox4i1, Cks2, BC031181, Rpl28, Casp7, Skp1, Nudt21, Perp, H3f5, Sap18b, Atp5mc2, Dnajc8, Ndufa12, Tceal9, Anapc13, Eif1, Gm8203, GM19831, Krt8, Eif3k, Pabpn1, S100a10, Gm10401,
Dek, Actb, Gm12191, Gm4354, Crybb1, Wdr87, Arl3, Zfp26, Rpl14-ps1, Capn3, Eif2s3x, Arglu1, Ipo8, Krt19, Crygf, Adh1, Supt4b, LOC100504128, Cep20, Tmem40, Xist, Tfap2a, Caprin2, Rnaset2a, Sox4,
Eif5b, Crygn, Fkbp2, H2az1, Hnrnpk, Rrm2, Crybb3, Sephs2, Tjp1, Sox2, Ccni, Txnip, Cpne3, Klhl9, Gm13363, Osbpl11, Crygd, Meis2, Ppp1cb, Cbfb, Ube2c, Rpl3, Esrp1, Hnrnpa3, GM3601,
Crybb2, Nap1l4, Micos10, Mip, Nedd8, Pip4p2, Plaat3, Eif4a1, Rdx, Cryab, LOC630855, Cryga, Cbx3, Gm8225, Crygb, Dkk3, Rps15a, Rpl12, Cryba2, Gstm5, Matr3, Med10, Nlk, Psmb2, Coxfa4,
Rnd2, Notch2, Aldh1a1, Slc39a1, Gpm6a, Rsl24d1, Ctnnd2, Nop10, Sumo2, Nnat, Rnf44, Krt12, Fbxw7, Mea1, H3f3a, Crygs, Nck2, Pdcd4, Npm1, H3f3b, Pcp4, H2ac25, 2700079J08Rik, Cryaa, Sub1,
Malat1, Cdkn1c, Rpl11, Dpt, Cd24a, Snrpd2, Hsbp1, Pdgfc, Nsg2, Rnf38, Cdkn1b, Nupr1, Tma7, Cryba1, Nefl, Cpsf7, Rrn3, Dcn, Marcks, Scd2, Tfap2b, Slc15a2, Rpl18, H1f0, Col1a1,
Bpnt2, Gpr15lg, Mrpl13, Ptges3, Cryba4, Nhsl1, Prickle1, Ell2, Hspe1, Nedd4, Rps2, Rps5, Ptma, Cdh1, Tspan13, Flad1, Calr, Ei24, Ddx3x, Ca2, Rpl37a, Slirp, Slbp, Ndufa1, Sptssa,
Rnaseh2c, Cdh2, Kmt2a, LOC100503721, Gng5, Eppk1, Hbb-b1, Pfn1, Mgarp, Tex2, Mboat1, Dynll1, GM20249, Wfdc18, Gm13430, Atp5pf, Hsp90ab1, F630007L15Rik, Bfsp1, Atxn7l3b, Csde1, Qrich1, Tppp3, Mrps33, Pabpc1,
Tdrd7, Cstf2t, Krt15, Hmgn3, Polr2j, Eif3f, Atp5mj, Cetn3, Ranbp1, LOC100504949, Rnf113a1, Cmpk1, Dynlrb1, Gm3150, Calm2, Selenoh, Gask1b, Zfand5
